# folic acid

Organism: Homo sapiens
Source: DSigDB
Evidence: expression signature from Connectivity Map microarrays

Up in MCF7 cells (1):
- RCC1 (regulator of chromosome condensation 1)
